# Foxp3 Induction mouse GSE35543 sample 3036

Organism: Mus musculus
Source: Enrichr library Gene Perturbations from GEO
Set type: genes differentially expressed after knockdown, knockout, mutation or overexpression of the named gene
Resource: http://www.ncbi.nlm.nih.gov/geo/

Up-regulated or higher (220):
LOC433053, Sh3bgrl2, Srm, Zfp33b, St8sia6, Cd74, 9430082L08Rik, Sema4a, Aif1, Adam8, Sqle, Mpo, Ifit3, Trgv4, Slpi, C3, Gm19710, Nipa1, Mpeg1, Mon1a, Relt, 5830468F06Rik, Kdm5d, Actr3b, Trgv3,
Lhfpl3, Cnn3, Adamdec1, Ubd, Tmem176b, Tfap4, Usp2, 4732496C06Rik, Kcnj10, Plac8, Slc40a1, H2-Q10, Fcgr4, Mob3b, Pglyrp2, Npm3-ps1, Ahsp, Bank1, Pde5a, Cd209b, Marco, Fcna, Rexo2, Kat2a, Smarcc2,
9630009C16, Pdxp, Mertk, Ccdc102a, Gm20199, Pik3ip1, Treml6, Tasl, Zfp775, H2-Ea, Rccd1, Slc30a4, Fcer1g, Dapl1, B230214O09Rik, Ctsd, Gpr34, Thy1, Ccnb1ip1, Ms4a4c, Cd68, Ighg, Igfbp4, Cpa3, Gja1,
Gbp2, Foxp1, Ampd3, Gm4274, Myo6, Clec4a3, Amy2a4, Gata1, Tbxa2r, Plpp3, Ckb, Focad, Oas2, Bach2, 1700025G04Rik, Treml2, Dennd2d, C1qb, Lair1, Il18bp, Xdh, Tmcc2, Themis, Slc26a10, Rflnb,
6030458C11Rik, Slc4a2, Mctp2, Cd5l, Psap, Eeig1, Cacnb3, BC023105, Nuak2, Tgfbr3, Cd55, Calhm6, Ly6c1, Tyrobp, Thada, 6430537K16Rik, Pira1, Pde3b, Cd163, Usp18, Cpne4, BB163080, Il17a, Ifitm3, Csf1,
Oas3, Sidt1, Slc39a8, Il12rb1, Cyp26b1, Ppm1j, Treml4, Dph2, C1qa, Eefsec, Pdk1, Dse, Cadm1, Ifit1bl1, Gm11346, Tdrp, Slfn8, Csf1r, Fam78a, Iglc2, Max, Mmachc, Cxcr6, Tgm2, Qpct,
Dzip1, 4930486L24Rik, Bambi-ps1, Vkorc1, St8sia1, Prmt5, Fndc10, Fam221a, Nav1, Gpsm3, Eya2, Klrd1, Cfp, Scg5, Gm2682, Tnfsf13, Il6ra, Tm6sf1, Fcgrt, Prodh, C85445, Hvcn1, Stc2, Gbp2b, Emp1,
C1qc, Actn2, Il22, Tcstv3, Macrod1, Adgre1, Tmem176a, Clec4n, LOC553096, Fcgr3, Tnfrsf1a, Evl, Bcl2, Gm15708, Mmp9, Gstk1, Thoc2l, Igf1, Sh3bp5, Als2cl, Ddx3y, 9530053H05Rik, Marcks, Klf1, Hmox1,
Lst1, Grap2, Adgre4, Uty, Mrc1, Abcg3, Rhag, AI506816, Ccdc88b, Pilrb1, Apoe, BC147527, Postn, Spic, Pdlim4, BB165335, Tle1, Ampd1, Tmigd1, Actn1

Down-regulated or lower (380):
Bmyc, 2310068C19Rik, Nrbp2, Acyp2, Mir155, Trim13, Npas4, Adam17, Smim3, Bicd1, Tktl1, Bambi, AU021001, D430019H16Rik, Swap70, Nr3c2, Capsl, D1Ertd646e, Kdm2b, Pakap, Zfyve16, Ldhb, Pianp, D930050J11, Fgd6,
Mageh1, Upb1, Lrrc8b, Esco1, Slc15a3, Rasgef1a, Rapgef5, Bex2, Tnfrsf9, 1810073O08Rik, Nudt4, Stx11, Atp6v0e2, A130078K24Rik, Trps1, Cd83, Hmgn3, Zbtb10, Myh3, Areg, Raph1, Dusp16, Catsperd, Dusp4, Naip5,
Ky, Cd200r1, Penk, Dnajc12, Nol4l, Gzma, Rel, Plagl1, Niban1, Ttc39c, Kbtbd7, Zbtb38, 5930436O19Rik, Myb, Art2a, Sap30, Mela, Sema4c, Melk, Tnfsf4, Zfp862-ps, Phc3, Itgav, Gad1, 9630010G10Rik,
Flnb, Mex3b, Prickle1, Nr4a2, Mpzl1, Cd81, LOC73899, Itm2a, B130055M24Rik, Armcx1, Xist, Adh4, Pls3, Gdpd3, Cntln, 4833444G19Rik, Pagr1a, Tox, Mlf1, Cmtm7, Lgalsl, Cdk17, Metrnl, 5033423O07Rik, Tmbim1,
Rnf125, Gjb2, Cobll1, Klk1b27, Lonrf1, Nckap5, Itpripl2, Arl5a, Tnfrsf4, Kctd12, Kif13a, Birc2, Laptm4b, Arhgap20, Arl5b, Panct1, Abca5, LOC100504837, Slc7a10, Gnb4, Id2, Kctd12b, A030007N12Rik, AA415038, Grhl1,
Ier5l, BC018473, Dhrs3, Cdc50b, Foxa1, Sgip1, Mid1, Ociad2, Arhgef5, Ikzf2, Id1, Rbm11, Dennd4a, 9030420N05Rik, Snx16, Coq8a, Cd79b, 4930503L19Rik, Gpr65, 2210419D22Rik, GM19773, Slc39a4, Got1, Odc1, Plk4,
Rab39b, Sh3rf1, Alcam, Wls, Dynlt5, Tmem158, Mirt1, Rnf128, Gprasp2, Ccn4, Ddx43, Gfod1, Nrn1, Ces2c, Hacd3, 2310015A10Rik, Pmaip1, Serp2, Ift43, Ppp1r3b, H2-T11-ps, Arxes2, Zfyve28, Pex11a, C130057M05Rik,
Zfp53, Havcr2, Tent5a, D330040H18Rik, Perp, 6330407A03Rik, BC064078, Marveld2, Smim10l2a, Pcyt1a, Zdhhc23, Ccr8, Eea1, Kdm6b, Kcnf1, AA408251, Bex1, D030041H20RIK, Kdf1, Ets2, Pdp1, Tlcd2, Slc9b2, Muc1, Gramd1c,
Fam43a, Hhex, Npat, Ripply3, Mfap1a, E330018D03RIK, Atp6v0d2, Cxcl11, Rgs16, Susd4, Zfp36l1, Hoxb4, Cnrip1, Neurl3, Trp53inp2, Nsg2, Csgalnact1, St6galnac1, Slc24a3, Gpr160, A930007D18Rik, Elovl4, Hspa2, Klrg1, Nudt21,
Slc36a4, Xlr3b, 4930588G05Rik, Ncoa7, Gusb, 2610027H17Rik, B830008J18RIK, Dtl, Snhg26, 4930558N01Rik, Socs5, Ctla2b, Myo1e, Gcnt1, C030046G05, 9030622M22Rik, AA763515, Pstpip2, Lmo7, Mbd2, Rora, GM20265, St6galnac2, C76876, Atad2b,
5830409B07Rik, Bcl2a1d, Pon3, Dgat2, Smim48, Zc3h12c, Epcam, 4930422N03Rik, Tank, Smox, Gm3373, Whrn, Tgif1, Mmd, Rasgef1b, Zan, Fbxl3, Prg2, Fbxw10, Pkd2, Xkr6, Dusp14, GM20309, Zc2hc1a, Gas2l3,
Il10, Sh3gl3, Hey1, Klrb1f, Fam241b, Rhod, Il18rap, D17Ertd165e, Gm2897, Acod1, Adora2a, Il1rl1, Zfp870, Prickle2, 9030218A15Rik, Tjp2, Ccne2, Hmgn5, D830016K09Rik, Evi5, Nid2, Celf5, AW555355, Trpc1, BB166591,
Glt28d2, Il1r2, Fbxo11, Dnah7b, Xaf1, Nek8, Cacna1s, A930024E05Rik, Dgkh, Ubtd2, 1700023H06Rik, Sytl2, Plxnd1, Gem, Zcchc18, Ezh2, 4930595D18Rik, D5Ertd683e, Snx18, Dgat1, Ercc6, Mir22hg, Elobl, Arhgap18, Samsn1,
Gucy1b1, Slc22a2, Ccr3, Vps54, Pdcd1, Map2k3, Ypel4, Rida, Scin, Faim, Nfil3, Rnf138rt1, Zfp612, Scamp1, Evx1, Nxnl2, Cd1d2, Prdm1, Selenom, Csrp2, Ggh, Baiap3, Mreg, Tceal8, Ccr9,
LOC102634034, Dynlt3, Myo1d, Ripk4, Tceal9, Hoxb3, Flicr, Cerk, Itgb8, Ms4a1, Lmnb1, Speer1h, Jak2, Skil, Dcun1d4, E330020D12Rik, Cela1, Ikzf4, Magohb, Matn2, Fam110a, Cd8b1, E130308A19Rik, Slc35d3, Actg2,
Nap1l3, Mpzl2, Cdkn2b, G530011O06Rik, Chdh

Study: GSE35543
